LJP009 HCC515 24H-RAF 265-0.37
Homo sapiens, Enrichr library LINCS L1000 Chem Pert

Set type: genes differentially expressed after treatment with a drug or compound
Resource: https://clue.io/

Up-regulated or higher (72):
- AARS1 (alanyl-tRNA synthetase 1)
- ACTN1 (actinin alpha 1)
- APOLD1 (apolipoprotein L domain containing 1)
- ASNS (asparagine synthetase (glutamine-hydrolyzing))
- ATM (ATM serine/threonine kinase)
- ATP9A (ATPase phospholipid transporting 9A)
- BEX1 (brain expressed X-linked 1)
- C6orf62 (chromosome 6 open reading frame 62)
- CARS1 (cysteinyl-tRNA synthetase 1)
- CBS (cystathionine beta-synthase)
- CCDC92 (coiled-coil domain containing 92)
- CFD (complement factor D)
- CHI3L1 (chitinase 3 like 1)
- CIRBP (cold inducible RNA binding protein)
- CLGN (calmegin)
- CYBB (cytochrome b-245 beta chain)
- EIF4EBP1 (eukaryotic translation initiation factor 4E binding protein 1)
- EIF5A (eukaryotic translation initiation factor 5A)
- EPRS1 (glutamyl-prolyl-tRNA synthetase 1)
- EVI2A (ecotropic viral integration site 2A)
- FHL1 (four and a half LIM domains 1)
- FN1 (fibronectin 1)
- FTH1 (ferritin heavy chain 1)
- GDF15 (growth differentiation factor 15)
- GPX1 (glutathione peroxidase 1)
- GRB10 (growth factor receptor bound protein 10)
- HMOX1 (heme oxygenase 1)
- HSD17B11 (hydroxysteroid 17-beta dehydrogenase 11)
- HSPA9 (heat shock protein family A (Hsp70) member 9)
- IFI6 (interferon alpha inducible protein 6)
- IFITM1 (interferon induced transmembrane protein 1)
- IGHM (immunoglobulin heavy constant mu)
- IGKC (immunoglobulin kappa constant)
- IGKV1-5 (immunoglobulin kappa variable 1-5)
- IGKV4-1 (immunoglobulin kappa variable 4-1)
- JCHAIN (joining chain of multimeric IgA and IgM)
- MAP1B (microtubule associated protein 1B)
- MAPT (microtubule associated protein tau)
- MLPH (melanophilin)
- MS4A4A (membrane spanning 4-domains A4A)
- MTHFD2 (methylenetetrahydrofolate dehydrogenase (NADP+ dependent) 2, methenyltetrahydrofolate cyclohydrolase)
- MXI1 (MAX interactor 1, dimerization protein)
- NNMT (nicotinamide N-methyltransferase)
- NUPR1 (nuclear protein 1, transcriptional regulator)
- PCK2 (phosphoenolpyruvate carboxykinase 2, mitochondrial)
- PDGFRA (platelet derived growth factor receptor alpha)
- PENK (proenkephalin)
- PHGDH (phosphoglycerate dehydrogenase)
- PNMA2 (PNMA family member 2)
- PSAT1 (phosphoserine aminotransferase 1)
- PTPRO (protein tyrosine phosphatase receptor type O)
- PYCR1 (pyrroline-5-carboxylate reductase 1)
- RNF187 (ring finger protein 187)
- RPS4Y1 (ribosomal protein S4 Y-linked 1)
- RPS6KA2 (ribosomal protein S6 kinase A2)
- SARS1 (seryl-tRNA synthetase 1)
- SDC4 (syndecan 4)
- SLC38A1 (solute carrier family 38 member 1)
- SLC39A14 (solute carrier family 39 member 14)
- SLC67A1 (solute carrier family 67 member 1)
- SLC7A11 (solute carrier family 7 member 11)
- SNHG32 (small nucleolar RNA host gene 32)
- SOX9 (SRY-box transcription factor 9)
- SQSTM1 (sequestosome 1)
- SRGN (serglycin)
- STC2 (stanniocalcin 2)
- TARS1 (threonyl-tRNA synthetase 1)
- TFAP2A (transcription factor AP-2 alpha)
- TSC22D3 (TSC22 domain family member 3)
- VAT1 (vesicle amine transport 1)
- WARS1 (tryptophanyl-tRNA synthetase 1)
- YARS1 (tyrosyl-tRNA synthetase 1)

Down-regulated or lower (59):
- EBP (EBP cholestenol delta-isomerase)
- YKT6 (YKT6 vesicular SNARE protein)
- CCL2 (C-C motif chemokine ligand 2)
- NTS (neurotensin)
- TRIP13 (thyroid hormone receptor interactor 13)
- HOPX (HOP homeobox)
- TSPAN13 (tetraspanin 13)
- HSD17B2 (hydroxysteroid 17-beta dehydrogenase 2)
- IGFBP2 (insulin like growth factor binding protein 2)
- CDH1 (cadherin 1)
- MAL (mal, T cell differentiation protein (MAL blood group))
- CYP1B1 (cytochrome P450 family 1 subfamily B member 1)
- IMPA2 (inositol monophosphatase 2)
- TUBB4B (tubulin beta 4B class IVb)
- FABP5 (fatty acid binding protein 5)
- SORL1 (sortilin related receptor 1)
- MYCBP (MYC binding protein)
- LIPG (lipase G, endothelial type)
- TOP2A (DNA topoisomerase II alpha)
- NSDHL (NAD(P) dependent 3-beta-hydroxysteroid dehydrogenase NSDHL)
- MKI67 (marker of proliferation Ki-67)
- ASPM (assembly factor for spindle microtubules)
- PRKCH (protein kinase C eta)
- PDLIM1 (PDZ and LIM domain 1)
- ALDH1A1 (aldehyde dehydrogenase 1 family member A1)
- HOXB6 (homeobox B6)
- FBXL12 (F-box and leucine rich repeat protein 12)
- DHCR7 (7-dehydrocholesterol reductase)
- SLC27A2 (solute carrier family 27 member 2)
- PPP2R1B (protein phosphatase 2 scaffold subunit Abeta)
- KIF18B (kinesin family member 18B)
- PLK1 (polo like kinase 1)
- FABP7 (fatty acid binding protein 7)
- H4C3 (H4 clustered histone 3)
- PCNA (proliferating cell nuclear antigen)
- HPGD (15-hydroxyprostaglandin dehydrogenase)
- NR2F2 (nuclear receptor subfamily 2 group F member 2)
- GINS2 (GINS complex subunit 2)
- LOC100505650
- MATN2 (matrilin 2)
- IGFBP3 (insulin like growth factor binding protein 3)
- H2AX (H2A.X variant histone)
- KIF20A (kinesin family member 20A)
- EZH2 (enhancer of zeste 2 polycomb repressive complex 2 subunit)
- TMEM97 (transmembrane protein 97)
- CTSH (cathepsin H)
- BIRC5 (baculoviral IAP repeat containing 5)
- MAP7 (microtubule associated protein 7)
- HELLS (helicase, lymphoid specific)
- CEP55 (centrosomal protein 55)
- PCSK1 (proprotein convertase subtilisin/kexin type 1)
- SCGB2A1 (secretoglobin family 2A member 1)
- S100A10 (S100 calcium binding protein A10)
- KCTD12 (potassium channel tetramerization domain containing 12)
- CDK1 (cyclin dependent kinase 1)
- PRPF4 (pre-mRNA splicing tri-snRNP complex factor PRPF4)
- CGA (glycoprotein hormones, alpha polypeptide)
- POLE2 (DNA polymerase epsilon 2, accessory subunit)
- FEN1 (flap structure-specific endonuclease 1)
